LJP005 SKBR3 24H-enzastaurin-10
Homo sapiens, Enrichr library LINCS L1000 Chem Pert

Set type: genes differentially expressed after treatment with a drug or compound
Resource: https://clue.io/

Up-regulated or higher (52):
IKZF1 SRSF6 TGFBR3 HOXA10 IFI44L IFITM1 PTGDS RUBCNL SCD NTRK2 SPRY2 IL32 MXRA7 ADRB2 AGT LTF MYBPC1 TYRP1 EEF1A2 SLC39A8 GJA1 CXCL5 ABCC4 PSAT1 C1S
LRRN3 MIR9-1HG TNIK EIF2S3 P2RX5 THBS4 GPM6A CALR CXADR GPNMB CHGB PRUNE2 MFAP5 FABP5 FHL1 ASNS AK4 CTBP1 BCL11A ALDOC SIM2 PHGDH DDIT4 ENPP2 IFI27
SPON2 CXCL3

Down-regulated or lower (56):
- ATMIN (ATM interactor)
- BASP1 (brain abundant membrane attached signal protein 1)
- CADM1 (cell adhesion molecule 1)
- CAMK2N1 (calcium/calmodulin dependent protein kinase II inhibitor 1)
- CD36 (CD36 molecule (CD36 blood group))
- CD55 (CD55 molecule (Cromer blood group))
- CDA (cytidine deaminase)
- CDC42BPA (CDC42 binding protein kinase alpha)
- CDC45 (cell division cycle 45)
- CITED2 (Cbp/p300 interacting transactivator with ED-rich tail 2)
- CKAP4 (cytoskeleton associated protein 4)
- CRABP2 (cellular retinoic acid binding protein 2)
- CRYBG1 (crystallin beta-gamma domain containing 1)
- DUSP4 (dual specificity phosphatase 4)
- EFEMP1 (EGF-like fibulin extracellular matrix protein 1)
- EFNA1 (ephrin A1)
- EGFR (epidermal growth factor receptor)
- ENPEP (glutamyl aminopeptidase)
- FABP4 (fatty acid binding protein 4)
- GPX3 (glutathione peroxidase 3)
- GRB7 (growth factor receptor bound protein 7)
- IARS2 (isoleucyl-tRNA synthetase 2, mitochondrial)
- ID2 (inhibitor of DNA binding 2)
- IER3 (immediate early response 3)
- IGHM (immunoglobulin heavy constant mu)
- INHBB (inhibin subunit beta B)
- KLHDC2 (kelch domain containing 2)
- KRT18 (keratin 18)
- KYNU (kynureninase)
- LRRC17 (leucine rich repeat containing 17)
- LXN (latexin)
- MCL1 (MCL1 apoptosis regulator, BCL2 family member)
- MIR22HG (MIR22 host gene)
- MMP9 (matrix metallopeptidase 9)
- MSRB1 (methionine sulfoxide reductase B1)
- NETO2 (neuropilin and tolloid like 2)
- NID1 (nidogen 1)
- OPN3 (opsin 3)
- PPL (periplakin)
- PRKCD (protein kinase C delta)
- RALB (RAS like proto-oncogene B)
- RAP1GAP (RAP1 GTPase activating protein)
- RIPK4 (receptor interacting serine/threonine kinase 4)
- S100A12 (S100 calcium binding protein A12)
- SERPINB3 (serpin family B member 3)
- SMPDL3A (sphingomyelin phosphodiesterase acid like 3A)
- SPINT2 (serine peptidase inhibitor, Kunitz type 2)
- TCN1 (transcobalamin 1)
- TMEM50A (transmembrane protein 50A)
- TNS3 (tensin 3)
- TSC22D3 (TSC22 domain family member 3)
- UBE2A (ubiquitin conjugating enzyme E2 A)
- UCP2 (uncoupling protein 2)
- VAMP8 (vesicle associated membrane protein 8)
- VTCN1 (V-set domain containing T cell activation inhibitor 1)
- YPEL5 (yippee like 5)
